Gene list: perphenazine
Species: Homo sapiens
Database: Harmonizome dataset LINCS L1000 CMAP Chemical Perturbation Consensus Signatures
Description: A member of the class of phenothiazines that is phenothiazine having a chloro substituent at the 2-position and a 3-[4-(2-hydroxyethyl)piperazin-1-yl]propyl group at the N-10 position. (Chemical Entities of Biological Interest Ontology, CHEBI_8028)
Set type: small molecule perturbation
Association: gene-small molecule associations by differential expression of gene following small molecule perturbation
Measurement: gene expression by L1000 assay

Increased expression (15):
INSIG1, CEBPD, GNPDA1, NPC1, TSC22D3, SCD, LSS, SQLE, MSMO1, FDPS, FDFT1, HMGCS1, DHCR24, FADS1, UAP1L1

Decreased expression (1):
- JUN (Jun proto-oncogene, AP-1 transcription factor subunit)
